Organism: Homo sapiens
Source: Enrichr library RNAseq Automatic GEO Signatures Human
Set type: genes differentially expressed between conditions of a GEO RNA-seq study

Up-regulated or higher (250):
GPRC5C DTD1 TMEFF2 CEP120 GPR88 ZNF37A CPXM2 SMAD9 DNAAF9 DLEU7 UBE3D TBC1D4 AGAP1 PCDHB16 MMADHC TNFRSF21 RP11-466H18.1 CAMK1G TMSB15B AC131263.1 TMEM179 CYP2W1 CACNA1E SOBP FAM163A
MGAT5 KCNN2 TMEM52 LEFTY1 STAMBPL1 PDZK1P1 DSCAML1 RXRG NALCN ENTPD4 NME3 SLC8A1 AHSG MTNR1A CNNM4 GNAI1 TRAPPC4 PCCA GPR173 SUDS3 HTR1A KCNH4 PLXNC1 SLC4A4 MAGEH1
NPM2 ERLEC1P1 CRY2 TMT1A CNRIP1 CDK18 CACNA1H CITED2 EMBP1 PPM1L SLC8A2 LNPK NDST4 KCNC1 TMEM74B ZNF25 POTEE GPRASP3 RTL5 TAC3 PDE1A MRAS NHSL2 RP11-566K19.5 RP13-582O9.6
MT3 SPDYE18 SATL1 UBBP4 TSC22D3 LRATD1 BCOR VMA22 PPP1R7 LL0XNC01-116E7.4 UQCRFS1P1 PAIP2 VWC2L DUSP23 MZT2B RPL7P9 ATP1A2 UBE2QL1 RPS4X MZT2A GAL COLEC11 CD200 CAMK2N1 RPL3P2
GPRASP2 RP11-334A14.2 POM121L1P VSTM2B CNOT9 ADGRB1 SEMA4C XRCC5 CIART ANGPT2 AKR1C2 UQCRB PSD3 DSC2 FAR2P2 EDARADD IL1RAPL2 ZCCHC3 RP11-722G7.1 CLCN4 BMS1P7 PCDHB10 MAP2K6 LYPD6B RP11-369J21.13
RNF150 MAML3 RPL23AP47 PNMA3 ZNF697 FAM120A2P RORB GNG8 C17orf58 ENTPD3 NPNT MED15P9 AC093724.2 PTGR3 ISLR2 ZNF248 NDUFAF4P3 HMG20A BIN1 POTEF HPCA ANKRD33B MARCHF4 GPR26 FRMPD2B
PAK5 NHLRC1 CBFA2T3 POTEI ABCC8 CHCHD6 PTCH1 DLG3 NDN SSTR1 PER2 FGF14 ADA2 NOP58 FAM24B JMJD8 CTD-3088G3.8 HMX1 RPL37A SHISA7 GGT3P CH17-140K24.5 SLIT2 FAM131C ACSL4
LHX5 KLF2P1 PSD NF1P8 PRPSAP2 KLHL8 TMEM169 ZFAND1 PLCB2 RPL13AP5 SH3BP5 BEX2 TFRC LL0XNC01-240C2.1 CCDC71L IRS1 SLITRK3 RPL17-C18orf32 RBFOX3 KCNJ16 RBFOX2 AC002310.11 JAKMIP1 FAR2P1 ZNF804A
RPL31 AC009060.2 RIMS3 TBX1 FAR2P3 CCP110 DUOX2 FOXP4 TAFA4 GSE1 INSIG2 NECTIN1 KIF26A N4BP2 RPL35 WRNIP1 MTX2 DLGAP2 DLGAP3 NTF3 TP53I11 PIAS1 KCNH1 FAM117B PTMA
CHAT LY6K SYNDIG1L SLC2A3P1 P2RX3 ADAM22 TMEM18 KCNJ3 PNMA6A SHROOM2 SH3GL3 DACT3 CNNM1 SRSF8 RTL8B AC009133.22 CERK TPTE2P1 WDR86 CDKN1C PLCXD2 RAPGEF5 RP11-212D19.4 LRFN2 JPH4

Down-regulated or lower (249):
ZNRF3, PCDHA11, SCNN1G, CFAP46, TAF13, IRAG1, MMP1, HYDIN2, PDGFB, SLC35F1, MMP15, RP11-506K19.1, CSPG4, PLCH1, S1PR3, CA2, CASP6, APOL4, PLPP4, CYP21A1P, TESC, ACTN1, MBOAT1, IGFLR1, TEAD4,
TENT5B, MARCHF3, AFF3, IGFL3, ECI2, C9, TNXA, SPATA6, PCDHGB7, FIBCD1, FOXB1, PIPOX, FLOT2, NBPF19, SALL3, TUBA4A, PGPEP1, ADORA1, FNDC4, ABCA1, MGAM, SRGAP2B, ALPK2, STUM, DSP,
EPB41L3, CNR1, PTER, PCDHGB2, SETBP1, DYSF, IL11, LIPG, H4C9, SLCO3A1, H4C8, AGRN, PSRC1, ADAMTS14, B4GALT5, RASA3, NOTCH1, CP, CH507-236L23.2, TMC1, PLEKHG1, IGFBP3, LEPR, SEMA3B, CHST10,
SLC38A3, PKD1L1, CALB2, FMN2, DDX11, KRT80, PODXL, FSTL3, CTD-2550O8.5, STEAP1, ZP3, LIF, GBX2, LAMP2, GDF10, PCSK6, DCBLD1, KCTD5, F13A1, PDPN, LIPH, GPR65, PARM1, KDR, BCO1,
CHODL, CDKN2B, PCDH15, HABP2, DCLK2, GJC1, RCAN1, NEDD9, SMOC1, MKRN4P, SLN, NEFL, SRGAP1, EMID1, RP11-544O24.2, ZNF626, SLC9A8, FRYL, ATP1B2, C4A, FLCN, ENTREP1, SCUBE2, THSD1, UAP1L1,
PAQR6, TENM3, MTCL1, CTD-2369P2.12, PROM1, EEF2K, PEDS1-UBE2V1, GFPT2, TMEM255A, ADCY8, SRPK2P1, ENAH, ADGRG1, ZFP36L2, NCF2, IGFL2, MYOCD, RP11-153M3.1, IRS2, HS3ST3A1, CACHD1, GALNT17, CARMIL1, PCDH10, EXTL1,
TNIK, SHE, ADAMTS16, CERS1, UPK3BL1, C1GALT1, SDK1, H2AC11, ERBIN, ACTG2, RETREG1, SPOCD1, ALK, TMTC2, AP1S2, LRCH3, HLA-DRA, TMT1B, WEE1, TLCD2, A2M, SEMA5B, GBA1, NKAIN3, PROKR1,
KIFC3, PPP2R5A, PLEKHG4B, CISD3, CNN3, COLGALT2, BAIAP2L1, TMEM158, CDH13, GPC1, KRT81, FIGN, UBL3, SORT1, ANGPTL2, SEC14L2, EFTUD2, PCDHGC5, ELMOD1, DDAH1, H3C10, ALDH1L1, MFAP3L, KIAA0040, NKAIN4,
PDE1C, GLIS3, EPGN, ZNF878, NRCAM, PCDHGA11, IL31RA, C1QL3, RP11-204M4.2, TAT, TMEM94, PHKB, GRIA3, ALDH6A1, OSBPL3, LRRCC1, FOS, TMEM215, PCDHGA4, PRSS16, IL6R, LYVE1, ZNF826P, NFIA, WLS,
SELENON, LAPTM4B, SCN4B, MYO6, MICALL1, SLC35F6, PROX1, MYORG, DIPK1C, NACC1, NHERF1, KCNN4, TNFRSF11B, LRP8, PEDS1, HRK, PNP, SOCS3, IKBKB, CYBA, RCAN3, ACTC1, CEP135, CH507-338C24.2

Gene list: Lrrk2 G2019S Parkinson Astrocytes GSE120306 1
Study: GSE120306
